# Glycyrrhizic acid_HOP62

Organism: Homo sapiens
Source: Harmonizome dataset Tahoe Therapeutics Tahoe 100M Perturbation Atlas
Set type: drug perturbation
Association: gene-drug perturbation associations by differential expression of gene following drug perturbation
Measurement: gene expression by RNA-seq

Glycyrrhizic acid perturbation in HOP62 cell line (Tahoe Therapeutics)

Increased expression (100):
- MT2A (metallothionein 2A)
- GAPDH (glyceraldehyde-3-phosphate dehydrogenase)
- TGFBI (transforming growth factor beta induced)
- EEF1G (eukaryotic translation elongation factor 1 gamma)
- COL6A1 (collagen type VI alpha 1 chain)
- FLNA (filamin A)
- PKM (pyruvate kinase M1/2)
- LDHA (lactate dehydrogenase A)
- SERPINE1 (serpin family E member 1)
- PDIA3 (protein disulfide isomerase family A member 3)
- PGK1 (phosphoglycerate kinase 1)
- ACTG1 (actin gamma 1)
- KCNMA1 (potassium calcium-activated channel subfamily M alpha 1)
- CCNL1 (cyclin L1)
- NAV2 (neuron navigator 2)
- IGF2 (insulin like growth factor 2)
- ITGA3 (integrin subunit alpha 3)
- PLAUR (plasminogen activator, urokinase receptor)
- MYH9 (myosin heavy chain 9)
- ANKRD12 (ankyrin repeat domain 12)
- RPL9 (ribosomal protein L9)
- HMGA1 (high mobility group AT-hook 1)
- MAP4K4 (mitogen-activated protein kinase kinase kinase kinase 4)
- RRM2 (ribonucleotide reductase regulatory subunit M2)
- DCBLD2 (discoidin, CUB and LCCL domain containing 2)
- TENT4A (terminal nucleotidyltransferase 4A)
- FOSL1 (FOS like 1, AP-1 transcription factor subunit)
- P4HB (prolyl 4-hydroxylase subunit beta)
- HSP90AA1 (heat shock protein 90 alpha family class A member 1)
- EEF2 (eukaryotic translation elongation factor 2)
- FNDC3B (fibronectin type III domain containing 3B)
- PPP1R13L (protein phosphatase 1 regulatory subunit 13 like)
- FLNB (filamin B)
- EGR1 (early growth response 1)
- COL7A1 (collagen type VII alpha 1 chain)
- HJURP (Holliday junction recognition protein)
- PRELID2 (PRELI domain containing 2)
- GANAB (glucosidase II alpha subunit)
- DOT1L (DOT1 like histone lysine methyltransferase)
- JARID2 (jumonji and AT-rich interaction domain containing 2)
- TEAD1 (TEA domain transcription factor 1)
- FTH1 (ferritin heavy chain 1)
- TRA2B (transformer 2 beta homolog)
- L1CAM (L1 cell adhesion molecule)
- RPS19 (ribosomal protein S19)
- USP22 (ubiquitin specific peptidase 22)
- SMC4 (structural maintenance of chromosomes 4)
- MRC2 (mannose receptor C-type 2)
- MSN (moesin)
- SLCO4A1 (solute carrier organic anion transporter family member 4A1)
- SPRED1 (sprouty related EVH1 domain containing 1)
- PHLDA1 (pleckstrin homology like domain family A member 1)
- TRIO (trio Rho guanine nucleotide exchange factor)
- AGRN (agrin)
- COL6A2 (collagen type VI alpha 2 chain)
- NCOR2 (nuclear receptor corepressor 2)
- NUP58 (nucleoporin 58)
- GBE1 (1,4-alpha-glucan branching enzyme 1)
- NFE2L1 (NFE2 like bZIP transcription factor 1)
- BNIP3 (BCL2 interacting protein 3)
- COL6A3 (collagen type VI alpha 3 chain)
- SFPQ (splicing factor proline and glutamine rich)
- MIS18BP1 (MIS18 binding protein 1)
- SRRM2 (serine/arginine repetitive matrix 2)
- HP1BP3 (heterochromatin protein 1 binding protein 3)
- SP3 (Sp3 transcription factor)
- MCL1 (MCL1 apoptosis regulator, BCL2 family member)
- NDRG1 (N-myc downstream regulated 1)
- SLC16A3 (solute carrier family 16 member 3)
- G0S2 (G0/G1 switch 2)
- RAI1 (retinoic acid induced 1)
- WSB1 (WD repeat and SOCS box containing 1)
- ANXA5 (annexin A5)
- PODXL (podocalyxin like)
- VASP (vasodilator stimulated phosphoprotein)
- ITPR3 (inositol 1,4,5-trisphosphate receptor type 3)
- MPRIP (myosin phosphatase Rho interacting protein)
- SLC2A1 (solute carrier family 2 member 1)
- HNRNPA2B1 (heterogeneous nuclear ribonucleoprotein A2/B1)
- MRPS6 (mitochondrial ribosomal protein S6)
- NKTR (natural killer cell triggering receptor)
- RFX8 (regulatory factor X8)
- PLEC (plectin)
- PRPF8 (pre-mRNA processing factor 8)
- UBA6 (ubiquitin like modifier activating enzyme 6)
- PFN1 (profilin 1)
- PTPN12 (protein tyrosine phosphatase non-receptor type 12)
- RPS21 (ribosomal protein S21)
- ARID1A (AT-rich interaction domain 1A)
- ASAP2 (ArfGAP with SH3 domain, ankyrin repeat and PH domain 2)
- RFWD3 (ring finger and WD repeat domain 3)
- SLC35F5 (solute carrier family 35 member F5)
- VEGFA (vascular endothelial growth factor A)
- YTHDF3 (YTH N6-methyladenosine RNA binding protein F3)
- MYL12A (myosin light chain 12A)
- CAPRIN2 (caprin family member 2)
- SPTBN1 (spectrin beta, non-erythrocytic 1)
- LOXL2 (lysyl oxidase like 2)
- CEP95 (centrosomal protein 95)
- BUB3 (BUB3 mitotic checkpoint protein)

Decreased expression (100):
VIM, TMSB10, HSP90AB1, HSP90B1, HSPA5, FN1, PTMA, PLOD2, FTL, CANX, ERRFI1, CXCL8, IER3, ASPH, CALM1, ELL2, AHNAK, P4HA1, TPT1, RLF, ANXA2, RAI14, EXT1, ABL2, P4HA2,
NPM1, HMGA2, HDLBP, PJA2, TIMP1, KDM3A, ASH1L, LRRFIP1, ARL6IP1, FOSB, YBX1, ITGB1, RNF24, GOLGB1, ATP2B1, ZFAND3, RPLP1, BCAT1, NAP1L1, CALU, RPL12, IGF2BP2, RPS24, PNRC1, KDM2A,
NPEPPS, GNB1, RPL31, JUN, MAP4, FBXO11, VCL, S100A10, DLG1, ARIH1, RYBP, SLC25A36, EEF1D, QKI, RPS8, ERO1A, RRBP1, PDIA6, LMNA, COPB2, FAM162A, RPL32, KPNB1, MAP1B, CDH13,
UBC, EIF1, CALM2, TXNRD1, CCND1, RAD21, IQGAP1, SEC24A, APBB2, TPM4, RPS3, VMP1, RABGEF1, CCDC47, YES1, HILPDA, PTPRM, NOP58, GLG1, TMEM263, RPS27A, TAOK1, BMPR2, EMP1, KTN1
